MCF7_Lomustine_100nM_24h
Homo sapiens, Harmonizome dataset Sci-Plex Drug Perturbation Signatures

Lomustine 100nM perturbation in MCF7 cell line at 24h timepoint (Sci-Plex)

Set type: drug perturbation
Association: gene-drug perturbation associations by differential expression of gene following drug perturbation
Measurement: gene expression by RNA-seq

Increased expression (500):
PABPC1 PARD6B SEMA3C ZNF217 DSPP RPS3 THSD4 NRCAM TFF1 GAPDH H3-3B RPLP0 GATA3 RPS2 RPS8 CTNND2 PMEPA1 GREB1 INPP4B SHANK2 ELP2 RDX EEF2 NHS TANC2
DCDC2 PREX1 SLC4A7 ABHD2 SDK1 GRB2 CSDE1 COP1 ADGRG6 ACTG1 SLC39A6 SCUBE2 LGALS3 MTSS1 TPT1 SMARCC1 SLC38A1 ANK3 PTMA NR2F2 RAB10 VPS72 KTN1 CADM1 MYO9A
RPS6 NUCKS1 TMEM164 ASAP2 SNX29 ATRX RACK1 PIK3R1 KMT2A BMP7 RERE RPL7A ZKSCAN1 SERINC5 PRICKLE2 ZMYND8 RAB31 TOP2B NECAB1 EP300 SH3BP5 HMCN1 CCND1 DST RPL15
ATXN1 RPL6 UBTF C1orf21 TTC28 SMURF2 MRPL13 VAV3 YWHAB TTC3 SPTLC2 STK24 TPD52L1 COL4A5 MSH3 GOLGB1 PRKCSH SET TLK1 SCD5 ANKRD28 RHOBTB3 RBM25 REST BASP1
LOC112694756 SH3BGRL SMIM14 RSL1D1 EPHA6 PATJ EIF2AK1 WASF2 RPS21 CHD4 ADNP KDM5B NCKAP5 GIGYF2 ZFP36L2 NOTCH3 ACTR2 MTDH VPS53 CPA6 RPS15 PPP3CA KDELR1 RPL18 RPL13A
ANXA2 SETD2 FAF2 PRKDC PRAG1 BTBD9 DICER1 DIAPH2 KAT6B PCYOX1 PROC RPL10A ZNF804B PRR14L PCCA CHD6 CALCR BAZ2B AHCTF1 MYO5C CDK5RAP2 CCDC186 UBE3A OGA MAP3K20
KRT80 RARS2 RB1CC1 RPL38 JMJD1C EPHA4 PTK2 SLC25A21 EFNA5 CTBP2 RFX7 COMMD10 ATXN7L1 APP ITPRID2 CELF1 ZNF292 FUS HMGB1 APOD HOOK2 PITPNA TOP6BL ATP6V1G1 CALM2
NKAIN1 CALM1 CAP1 UBE2Z SOX4 H2BC8 PPP3CB SHOC2 MPP2 SPG11 FAU MAP7 SMARCD2 MGAT5 MDGA2 RPL31 FBXL17 CXXC5 MED13 ROCK1 SUMO2 ZFR STK4 FOXP1 FOXO3
ECE1 RPL32 SEC63 TIAM1 ANO6 WDR44 TUFM FGF13 RPS27A ANKRD46 HECTD1 USP32 XBP1 FREM2 SLX4IP SLTM PNN GSE1 VPS54 RPL12 NCOR2 SLC39A11 CCT4 MTMR12 COX7A2
GPATCH2 PALS1 NOL10 BLM XRCC5 SCARB1 PEBP1 GNPTAB SLC25A39 PSMD6 POTEF MCM4 ZFP36L1 SCD SLC44A2 GATAD2A RPL35A EEA1 MBTD1 BIRC6 KAT7 DNMT3A SNRNP70 EPRS1 UBR5
SPIRE1 HACD3 PAPSS2 ATP5MJ SLCO3A1 APPL2 PUM3 CLASP2 TPM3 CDPF1 TTF1 FAF1 SYNE2 YARS1 EXD3 CD24 PLCB1 CANX FLNA CCT5 TAOK1 ASXL2 ARHGAP32 MLLT10 LIMS1
AFDN ICA1 S100A10 SERPINA3 RPS11 GSTCD HSPA9 CENPP SERINC3 CASP8AP2 UPF2 NEDD4L GPATCH4 MREG RPS23 HOMER2 TXNDC12 NINL PRPF8 TRIP11 ZNF43 SRFBP1 IL4R VANGL1 SPIDR
MYO5A PPP1R15B RPL39 DNAJB14 NUP214 TESK2 DOCK1 CYB561 CNIH1 STRN FCHSD2 SHTN1 SF3B2 PRPF40A PLK2 ST8SIA4 GNAI2 TECPR1 HNRNPAB HTATSF1 ASTN2 PPP4R2 ITFG1 DCAF10 ABCA5
CMSS1 SYCP2 HNRNPA1 MED12L TFRC SYMPK IGF1R CEP104 DYNLL2 COA4 CDK14 SMC3 TAF3 SNX14 SKP1 GALNTL6 PRSS8 EIF3I CTTN PLOD2 FLNB USP34 TAC4 APBB2 TBL2
IMMP2L FRS2 PTEN PKM ATMIN SFT2D2 BTBD6 GLG1 PCNT ADRM1 CBFA2T3 PRR12 MAP4K3 RAB1A PRMT1 BICDL2 EEF1A1 ITSN1 NDUFB4 SF1 CCDC138 PPL NCOA4 LTBP4 EI24
CFDP1 GOLPH3 SYTL4 CYBC1 ZFYVE1 PABPC4 MAPT KLHL42 RNF169 LDLRAD4 MARK4 PHACTR2 ABHD12 IGSF1 ATXN3 DAND5 USP7 TM9SF4 NAV3 AP2M1 NEBL AP5S1 SEMA4B MYO15B SYTL2
TLN2 RBM3 GALNT10 XRCC2 OSBPL8 ARHGDIA EEF1D DNAJC8 TOPBP1 NUP107 AEBP2 RBM12B TCEAL4 CBX5 NLN PPP1CB RPS20 SREK1 ZNF185 DCAF7 MRI1 RNASE1 DERL1 PPIG RBPJ
ZBTB7A CPNE3 RAB3GAP2 SLC9A2 MAPK14 CPSF1 SAFB2 RREB1 SMIM44 SPTAN1 NAA50 DHX40 NHERF1 VPS13C COMMD2 VWA8 TRIM44 DEPTOR TMX4 HEATR1 STX16 THADA HMG20B USP3 NBPF14
ZNF654 PDZRN3 NIPSNAP1 ARSD MYO19 PRPF38B ARF4 MCCC2 C1orf159 ARPP19 NAAA DIP2B TRIR PGR DPP7 SIL1 ZMAT2 DMXL1 S100A14 LGALS8 TOB1 RPS3A PTPRE IWS1 GCC2
PIK3C2A MCM3 CUEDC1 CCDC191 LONRF2 KSR1 ARHGAP26 PFDN1 PSMD13 ADGRA3 ACVR2B RNF103-CHMP3 GABPB1 NUAK1 PODXL PAFAH1B3 HNRNPK RASSF8 B9D1 EAPP GNPDA1 SPATA17 CDC42BPG PDXK DNAJC1

Decreased expression (500):
IFI6 SULF2 VMP1 LRP1B LARGE1 NCOA3 KRT8 MALRD1 GFRA1 BRIP1 BCAS3 AGR2 MACROD2 GPC6 BCAS4 KMT2C WWOX TRPM7 FDPS UBE2K SKA2 CHD9 ATAD2 DLG1 BMPR2
PAWR TPM4 CCSER1 EVL APPBP2 TRIM33 BSG VCL PPM1D RPS19 NR6A1 ACBD6 EIF4G3 IFI27 HELZ2 ZNF609 PBX3 MKI67 DTNA AREG LPP LARP4B TENM3 PPIB LRBA
CUX1 TBC1D9 NAALADL2 AGAP1 UBE2B SOS1 RDH11 OSBPL10 XIAP TUBA1B STAT1 METTL2A RCOR1 BTBD7 DNMBP ZNFX1 CHD8 GTF2IRD1 TRIM24 NSMCE2 RBM47 ADCY1 TRAPPC9 COPE ACTN4
CENPF MAST4 ZFAND3 LGALS3BP ESR1 SMURF1 PRKCE TNPO2 AGO2 STRN3 AUTS2 EEIG1 AK1 RTN4 BICDL1 SLC44A1 ANKS1A LITAF DLC1 P4HB NCOA2 RBM39 RTN3 NHSL1 PPP2R5C
PIP5K1A PLXDC2 TNPO3 STAU1 RBM6 RNF168 RAPGEF1 YWHAZ XPO1 TBC1D5 SIN3A FANCC ZDHHC12 DLG5 LYPD6B VDAC2 RAD9A ATP6AP1 ISG15 CKAP5 FBXO34 RPS6KB1 ZDHHC20 EIF2AK2 PPM1E
RPS29 CTCF PPDPF RAB6A AKAP13 NMD3 TBL1X RAD51C CHST15 RNASEK IDE MACF1 DLGAP3 CRTC3 MTCL2 PRKCI SIPA1L1 WDR26 NRIP1 ESRP1 RHEB COX6A1 ADAR CAMK2G NECTIN2
YWHAE EPS15L1 GCN1 PPP2R5E PTPRJ CLIC4 PTGES2 SIAH2 PDS5A GNAQ EXT1 DOCK5 UGDH FDFT1 TASOR2 TAX1BP1 FAM177A1 RNF138 PHC3 THOC7 LYPD6 MAPK9 RAB11FIP3 ASCC1 ZFAND6
FTH1 MIA3 PUM2 SRPK2 ETFA MAML3 PBX1 EDEM3 HMGCS1 RPN1 MYO1E NUSAP1 MGST1 ERC2 MCCC1 NUCB1 TEAD1 SBNO1 KIAA1217 CD9 BAG3 TYW1 KRT18 CCDC47 KIF18B
TRRAP AK7 SUPT16H MIDEAS KIF14 LRPPRC MLEC NUDCD3 UBE2D3 SLC25A25 PPCDC EXOC6B CD81 SFXN1 WDR45 KYNU ZER1 TRPS1 CHEK2 ZMYM4 SCAF8 ATL2 PCED1B TBL1XR1 SREBF2
TRIQK XRCC6 IFITM3 NRG3 CYBA UBE3C DNAJB6 ARMC9 SON RPL8 STRBP CCNF CDC27 EIF2S1 SPTSSB RAD18 GRHL2 MBD5 LRIF1 TMEM120B PITPNB KCTD20 ANXA11 PRKAR2A UBR3
TUBB4B WAPL TAPBP SPICE1 MAPK6 CLTC RPL30 YY1 LRPAP1 CAMTA1 TOR1AIP2 IPO9 GPATCH8 ARHGEF10L SENP6 DTNBP1 ABCC5 MAP3K3 SUGP2 ESYT1 IPO11 MAN1A2 NCOR1 ALMS1 MYADM
LATS2 PARP14 GOLGA2 HERC6 CFAP44 MPHOSPH9 SMAD5 RAB40C SARS2 SETD5 CIAO1 CYRIB UVRAG MED29 REV3L ESCO1 FKBP4 LMBR1 NUP58 DOP1B TLK2 ZFC3H1 PHF21A ZNF429 HIVEP1
SMC4 ARL15 PAFAH1B1 FAM20B STC2 CNKSR3 DPM1 RALY SACK1B SPG7 PLXNA4 LUC7L3 TMED3 AHCYL2 MYH14 RMDN1 EPB41L5 SLC12A9 ZNF791 CLASP1 WDHD1 CCNI SMARCA4 TRA2A PCCB
ATP11A NR1D2 SNRPD2 CCN5 MUC1 SEC23A PARK7 WARS1 FANCM NCBP1 RILPL1 RIGI DHDDS SLFN5 COBLL1 RMND1 GAPVD1 EXOC4 CPEB3 EFCAB14 FOXK2 AOPEP SLC35E2B MAP4 ILRUN
SHISA9 SLC24A3 AKAP10 PCGF6 RNF216 CLIP1 GON4L RNASE3 RPL28 DTD1 SLC35D2 NRDC ATP5MF MROH1 POLH SLC25A26 SAMD4A CCDC170 SLC6A4 LRCH1 TASP1 COX8A RGS3 SOS2 LSM14A
DENR PCNX2 ATP2B1 ZSWIM6 POLR2D STARD13 CDYL FLOT1 PPM1L PIP4K2A TAMM41 STAT2 MED27 SDF4 ZCCHC2 ELOVL6 STUB1 KIAA0513 ABHD17C ATG14 PPP1R13L ALCAM LUZP1 ENAH PCDHB16
KIF11 TMEM192 METRN GGA2 XRCC4 LSG1 AHI1 VSIG10 KLHL8 NDUFS1 CMTM4 BCL2 RABEP2 NSD3 SCAI PRRC2C GULP1 ERG28 ZNF106 SETD1B PLK1 SLC30A9 ATAD2B DAG1 ACSL3
FAM120A SIPA1L3 DPY19L4 GALNT6 PAK4 ITPR2 PHTF1 SRSF4 STAM2 XRN1 APOLD1 GFPT1 BBX ZNRF3 VCP SPTBN2 CD151 DDX27 PIGL SNX27 VPS13B OGFR MED13L GGNBP2 SPPL2A
PPP4R1 PHPT1 AURKAIP1 QPCTL POFUT4 STMN1 LUC7L SLC25A2 CDC42 RNF130 SFMBT1 ZSWIM5 CBL COBL LYPD3 IPO4 RARS1 PELP1 ADCY5 KDM3B SCARB2 TBC1D12 CEMIP2 PTBP2 RPLP2
TET3 UBQLN1 PTRH2 DSTYK TBCD UBE4A INSIG1 AGTPBP1 AIFM1 TUBGCP4 MAVS PIGN BTN3A3 RLF COX6C SAMD9 SLC2A10 TLE1 CYFIP1 TSEN2 NLK PSMA3 WDR20 SUZ12 FIS1
